Organism: Homo sapiens
Source: Enrichr library LINCS L1000 CRISPR KO Consensus Sigs
Set type: genes differentially expressed after knockdown, knockout, mutation or overexpression of the named gene
Resource: https://maayanlab.cloud/sigcom-lincs/#/Download

Up-regulated or higher (245):
SLC3A1, SIDT2, ALOX5, ACADVL, TFEB, PECR, ZNF331, VAV3, CFI, CES1, PACSIN3, HNRNPA1, CRYAB, ACP5, VNN1, MED13L, TNNI1, AKR1C3, NHERF1, HOMER2, AZGP1, EGF, GPER1, PCOLCE, SLCO4C1,
ZHX2, WFDC2, FADS3, ABAT, CFB, PXDC1, GATA2, SC5D, PLSCR1, SLC17A3, RARRES2, TMEM243, TCIRG1, FADS1, PLAAT3, LTA4H, NID2, RBCK1, IDH2, PDE4A, FBN2, TARP, RARRES1, KCTD14, VEGFC,
SLC15A2, BICC1, TPD52L1, OPHN1, MANBA, IGFBP3, HSPB8, PIK3R3, EHBP1, SLC38A1, KCNJ15, PEG10, DIPK1A, LYZ, FLT1, LY6E, MAN2B1, CDR2L, NME4, CSRP2, CAP2, CD52, CHPT1, STUB1, VCAN,
TMT1A, GATM, NCOA2, PCP4, BCL6, STAT6, UGT2B28, IFNAR1, MYRF, PLBD1, PER3, DNAJB4, ECHDC3, LCN2, MS4A6A, CD36, KRT7, DNM1, HSPA6, DHDDS, PAN2, CD37, TMPRSS2, WDR6, ERBB3,
RRAS2, SYNM, EEF1AKMT3, ATF3, ABCC5, FNBP1L, CXCL9, AMOTL2, FHL1, KRT19, CPSF1, KLHL41, CD38, GPRC5B, IDO1, CHD7, LMCD1, SERPINA5, AKR1C1, PPP1R1A, COL9A3, WNT5B, TRIP6, ITGAE, BTK,
IGFBP5, ACADL, C3, RNH1, AGL, CPM, FXYD2, DHRS3, NUCB1, CDC20, TNFSF13, TCL1A, ANPEP, CBS, FMO2, ATXN7L3B, VEGFA, STC2, CP, P2RX5, RUBCNL, GRB14, CD14, APMAP, MGP,
PLA2G7, EFEMP2, GAA, GSTT1, MAMLD1, SEC62, WWC1, TLN1, MSRB2, MSMB, PLAAT4, HSPB7, CHMP4A, OBSL1, CTSH, RBPMS, CDKN2C, ADIPOQ, UBA7, FZD2, ZFPM2, COBL, ADA2, CPB1, APOC1,
CXCL12, HBD, CD72, ANXA3, EHD2, KYNU, NEBL, DCXR, PIM1, CSK, RTN3, CYP4B1, LTF, OLFML3, TMSB15A, NR2F1, NUP107, POLR2I, PDZK1, ZNF83, TST, MICAL1, MX2, PKD2, CPE,
DMXL1, ENPEP, SLC2A10, TMEM176B, IRS1, PLXNB2, COBLL1, VPREB3, AKR1C2, LDOC1, CASP10, SIRPA, ACTC1, LGALS3BP, SOX11, TTN, ARPC4, GFRA1, PPP1R3C, FBP1, CDK5RAP3, WASHC4, TNNT1, HSPB6, TYROBP,
CRP, STC1, MX1, PFKFB3, FRS2, CYBB, TRIM22, RNF130, APBB2, CCNF, GPX1, TFF1, TSPAN12, IGSF6, SCPEP1, NR3C1, MB, IFI44L, MRPS16, BST2

Down-regulated or lower (245):
IL6, KRT14, PTX3, CALML5, SPRY4, SLURP1, COL4A2, FABP1, EIF5, APOO, FOXG1, DEGS1, KRT20, UGT2B17, ZNF750, ACOT9, KLK10, ARL4A, ITGBL1, PCSK1, TAGLN2, CXCL1, THBD, EIF1AX, IDE,
GLRX3, CHST1, BMP2, AGPAT5, LAMB3, TOB1, NCALD, TXN, FZD6, RAB5C, LY6D, RBM3, CXCL8, MMP1, SERPINB3, HOPX, S1PR1, ANGEL2, NFE2L3, S100A2, CIAO3, IVL, FABP7, ENC1, MSMO1,
HIGD1A, NPTX2, NSG1, PDE4B, DYNLT1, KIFAP3, CRYBG1, ZG16, CCNB1, RIMS2, CAV1, ODC1, CTSK, TP63, GPM6B, EDN3, FLG, TIGAR, MYCN, CXCL14, LMO4, SLC12A2, AKR1B10, RCN2, DIO2,
SERPINB5, S100A7, PRPF4, SYT1, NUSAP1, SERPINB4, GDE1, DSC3, F2R, ATP2B4, KRT23, SELE, KRT16, TAC1, CADM1, HAL, FCGBP, TMEM45A, CALML3, STAT3, LY6G6C, DTL, MAPK6, PLS3, CST6,
F12, ITGB1BP1, HINT1, DSC1, CD34, S100A9, SFN, SPRY1, CHN1, F2RL1, RGS20, SPRR1A, LCE2B, DKK1, PLAT, EFHC2, ILF2, CTNNA1, HSPA2, MYH11, SPRR2B, PPL, NTRK2, AIDA, SPRR1B,
PRDX4, KRT1, SNAI2, FABP5, WDR26, MSX1, HOXB6, TSNAX, DUSP7, IL13RA2, DSG3, CDSN, SLC16A6, PKP1, UBE2E3, CHRNA9, AMDHD2, LAMC2, CHI3L2, GSPT2, TUBB2A, LYPLA1, CAST, KRT17, RDH14,
KLK6, CNIH4, PCLO, DEFB4A, IL1R2, RRM2, TMEM204, JAG1, GABARAPL2, NELL2, MICAL2, BMP6, IL1B, LYPD3, CAPRIN1, GUCY1A1, LPIN2, CRABP2, CRCT1, IARS2, RHCG, DCLK1, CD44, AP1S2, CXCL5,
GGH, EPHA4, PSORS1C2, KRT6A, ERG, TRIM29, ARL5A, EMP1, EREG, CYB5R1, CD59, CSTB, EPHX3, NRGN, DMBT1, EGR3, HMOX2, IL1RN, PERP, SPINK5, POF1B, STAP2, KRT5, TM4SF1, CHP2,
EFNB2, DSG1, WDTC1, SERPINB7, COL2A1, KLK8, CXCL6, E2F2, MT1M, SQLE, ECPAS, SLAMF7, NVL, HEXB, RNASE1, SST, PI3, S100A8, GPX2, ERAP1, KRT2, UGDH, AHCYL2, NT5E, SIGLEC15,
APOC3, NFATC3, DSP, HSPA8, GNA11, GPR87, SNAP25, FBXO28, AREG, YWHAQ, KPNA2, TYRP1, FRZB, GLTP, BTG3, NDE1, KLK7, KRT6B, TXNDC9, CXCL2

Gene set: KRAS-2A
